CPC007 MCF7 6H-wortmannin-10.0
Homo sapiens, Enrichr library LINCS L1000 Chem Pert

Set type: genes differentially expressed after treatment with a drug or compound
Resource: https://clue.io/

Up-regulated or higher (77):
ADAM28, ADAMTS7, ADCYAP1, ADH5, AK2, APOA1, APRT, ARHGAP33, ATAD2, ATRAID, BCL10, BIRC2, BTNL2, C11orf71, C2orf68, C2orf72, C6orf62, CACTIN, CALU, CAMK2B, CAPN10, CASP10, CCNA2, CD63, CHRDL1,
CLASP2, CLCN4, CLEC4A, CMAS, CNKSR1, COA1, COX7A2, COX7B, CRYZ, CSNK2A1, CUL5, DCAF11, DECR1, DNAJC9, DR1, EBP, ELP4, ERG, ERG28, FBXO11, FBXO9, FDFT1, FRS2, GAR1, GATA3,
GPER1, GREM2, GRM4, GTF2E2, GTF2H3, H2BC8, HBB, HCCS, HIP1R, IDUA, IGFBP2, INE1, KRIT1, LSM14A, MAGEB2, NMT1, NOTCH1, NPY, NR3C1, NVL, POU5F1P4, PRCP, PRP4K, PTPRC, SYNE2,
TLCD3A, TRIM13

Down-regulated or lower (19):
- TIMM9 (translocase of inner mitochondrial membrane 9)
- GABRR2 (gamma-aminobutyric acid type A receptor subunit rho2)
- FRS3 (fibroblast growth factor receptor substrate 3)
- IREB2 (iron responsive element binding protein 2)
- PRDM1 (PR/SET domain 1)
- PKLR (pyruvate kinase L/R)
- IFNA2 (interferon alpha 2)
- EED (embryonic ectoderm development)
- GPR153 (G protein-coupled receptor 153)
- BSPRY (B-box and SPRY domain containing)
- C19orf53 (chromosome 19 open reading frame 53)
- DRC4 (dynein regulatory complex subunit 4)
- CDC40 (cell division cycle 40)
- BTD (biotinidase)
- CRYBB1 (crystallin beta B1)
- JADE2 (jade family PHD finger 2)
- AKR1B1 (aldo-keto reductase family 1 member B)
- LPGAT1 (lysophosphatidylglycerol acyltransferase 1)
- IRF1 (interferon regulatory factor 1)
